Organism: Rattus norvegicus
Source: PTMsigDB
Category: sites that change under a treatment, curated by PhosphoSitePlus

Proteins with sites that go up (7):
- Acaca (acetyl-CoA carboxylase alpha): S79 up; PMID 12015362, 17253964
- Prkaa2 (protein kinase AMP-activated catalytic subunit alpha 2): T172 up; PMID 12015362, 12067859, 17253964
- Gsk3b (glycogen synthase kinase 3 beta): S9 up; PMID 11809761, 15741240, 16478782
- Rps6 (ribosomal protein S6): S235 up; S236 up; S240 up; S244 up; PMID 12937293, 15591312
- Prkaa1 (protein kinase AMP-activated catalytic subunit alpha 1): T183 up; PMID 17253964, 18703760, 12067859, 20179245
- Akt1 (AKT serine/threonine kinase 1): S473 up; T308 up; PMID 12937293, 11809761, 16478782
- Gsk3a (glycogen synthase kinase 3 alpha): S21 up; PMID 11809761, 16478782

Signature: EXERCISE
